Screen: Decreased resistance to drug in CH12F3, Dacarbazine 0.5 µM
Species: Mus musculus
Database: BioGRID ORCS
Description: The authors combined chemical screens using 36 DNA-damaging compounds with targeted CRISPR knockout screens focused on 414 DNA repair genes in the mouse CH12F3 lymphoma cell line.
Cells: CH12F3 (Lymphoma Cell Line)
Setup: Drug Exposure, 12 Days, Dacarbazine 0.5 µM
Phenotype: response to chemicals
Library: CRISPRn targeted mouse library (Liu, 2020) (CRISPRn, knockout, Cas9)
Format: Pool, negative selection
Genes scored: 566
Analysis: MaGeCK
Hit criterion: Score.1 (p-Value) < 0.05 AND Score.2 (FDR) < 0.05
Study: Liu X (2020), PMID 32355287

Hits (41):
- Nhej1 (non-homologous end joining factor 1): p-Value 4.96e-06
- Pold1 (polymerase (DNA directed), delta 1, catalytic subunit): p-Value 4.96e-06
- Prkdc (protein kinase, DNA activated, catalytic polypeptide): p-Value 4.96e-06
- Fzr1 (fizzy and cell division cycle 20 related 1): p-Value 4.96e-06
- Fancc (Fanconi anemia, complementation group C): p-Value 4.96e-06
- Lig4 (ligase IV, DNA, ATP-dependent): p-Value 4.96e-06
- Polq (polymerase (DNA directed), theta): p-Value 4.96e-06
- Babam1 (BRISC and BRCA1 A complex member 1): p-Value 2.48e-05
- Fancg (Fanconi anemia, complementation group G): p-Value 2.48e-05
- Ercc6l2 (excision repair cross-complementing rodent repair deficiency, complementation group 6 like 2): p-Value 3.47e-05
- Swi5 (SWI5 recombination repair homolog (yeast)): p-Value 3.47e-05
- Baz1b (bromodomain adjacent to zinc finger domain, 1B): p-Value 8.44e-05
- Fancf (Fanconi anemia, complementation group F): p-Value 9.43e-05
- Ppp4c (protein phosphatase 4, catalytic subunit): p-Value 0.000213
- Smc3 (structural maintenance of chromosomes 3): p-Value 0.000213
- Chaf1b (chromatin assembly factor 1, subunit B): p-Value 0.000253
- Fanca (Fanconi anemia, complementation group A): p-Value 0.000263
- Mcm9 (minichromosome maintenance 9 homologous recombination repair factor): p-Value 0.000412
- Gins4 (GINS complex subunit 4): p-Value 0.000501
- Mdc1 (mediator of DNA damage checkpoint 1): p-Value 0.000591
- Tonsl (tonsoku-like, DNA repair protein): p-Value 0.000601
- Xrcc4 (X-ray repair complementing 4): p-Value 0.0007
- Brcc3 (BRCA1/BRCA2-containing complex, subunit 3): p-Value 0.000769
- Rtel1 (regulator of telomere elongation helicase 1): p-Value 0.000779
- Pcna (proliferating cell nuclear antigen): p-Value 0.000779
- Xrcc5 (X-ray repair complementing 5): p-Value 0.000789
- Hinfp (histone H4 transcription factor): p-Value 0.000819
- Xrcc6 (X-ray repair cross complementing 6): p-Value 0.000819
- Sprtn (SprT-like N-terminal domain): p-Value 0.000829
- Rpa1 (replication protein A1): p-Value 0.00109
- Rad52 (RAD52 homolog, DNA repair protein): p-Value 0.0012
- Rad9a (RAD9 checkpoint clamp component A): p-Value 0.00128
- Snrpe (small nuclear ribonucleoprotein E): p-Value 0.00131
- Fancl (Fanconi anemia, complementation group L): p-Value 0.0016
- Ppp4r2 (protein phosphatase 4, regulatory subunit 2): p-Value 0.00174
- Fancm (Fanconi anemia, complementation group M): p-Value 0.00189
- Faap100 (Fanconi anemia core complex associated protein 100): p-Value 0.00216
- Esco2 (establishment of sister chromatid cohesion N-acetyltransferase 2): p-Value 0.0024
- Prpf19 (pre-mRNA processing factor 19): p-Value 0.00248
- Trp53bp1 (transformation related protein 53 binding protein 1): p-Value 0.00256
- Sfr1 (SWI5 dependent recombination repair 1): p-Value 0.00295
